Gene list: EBPL
Species: Homo sapiens
Database: Harmonizome dataset CM4AI KOLF21J CRISPRi Gene Perturbation Atlas
Description: emopamil binding protein-like.  (NCBI Entrez Gene Database, 84650)
Set type: gene perturbation
Association: gene-gene perturbation associations by differential expression of gene A following perturbation of gene B
Measurement: gene expression by RNA-seq

Increased expression (244):
KRTAP3-1, GP1BA, GALNT15, SLC6A18, PTGER4, NR5A1, TSGA13, IDO2, STARD6, SAMD14, ADGB, AGXT2, PTPN22, ANKRD33, PLA2G5, TSSK6, NIM1K, ITIH6, UPK3B, CYP7A1, CLDN34, IZUMO4, SH2D6, SLC26A9, DNASE1L2,
PCDHB8, SELPLG, PDYN, SDR9C7, ALB, RAX, SLC5A9, PITX3, FGL2, HEATR9, VDR, UCP1, MBD3L3, HBZ, B3GNT7, ANGPTL3, FAM181B, LVRN, CHRNA10, SLC10A6, ARSH, EMCN, WNT8A, COL15A1, MEI1,
TNIP3, RGPD3, OR2AJ1, ARRDC5, RGPD4, SLC28A2, TTLL8, DLL4, WFDC13, SPMIP1, EIF2S3B, HAO2, TYROBP, RHCG, IQCF1, MROH5, GDF7, GPR83, ZAR1L, H1-6, PLAAT4, CPLANE2, LY6S, NOTCH2NLB, H3-7,
SMIM35, CLEC20A, FNDC11, CFAP206, CFAP157, DYNLT4, LRRC73, FRK, SCN10A, OR7C1, TRIM60, IRF5, MAGEB1, PCDHA7, ATP13A4, RS1, ZNF99, FCER2, CBLN3, TLR8, ABHD15, PTH, BLNK, BARX2, CNTFR,
CELA2A, PRR18, UBL4B, AWAT1, TMPRSS11D, CHRFAM7A, TCP11X2, NOX1, MAP3K19, EMX2, RNASE13, SLC32A1, FAM177B, CPA2, IL36R, CGB1, MAMDC4, FATE1, TBPL2, SPAG11B, PMP2, NGB, TFAP2A, IL17REL, CCDC154,
CLIC3, TCEA3, EDN3, GRIN3B, CHRNA6, CYP2D6, SLN, SERPINB2, KCNA5, ESPNL, MGP, SMPD1, C22orf31, GJC2, SRD5A2, CSF1R, SLC6A20, LRRC15, CHIT1, C8G, CNTF, TAAR9, ITGB7, UFSP1, HTR1B,
GSTA2, VAV1, ITGAD, DNAH8, POTEF, RNF224, NLRP8, OR1G1, FGF10, APOL1, OR14A2, TMEM88, LCP2, LYZL1, NELL1, HTR4, OR6B1, DNAJC22, ANKRD30B, STOML3, BATF2, ISLR2, FZD1, TBC1D21, ASNSD1,
GRIN2C, STX5, SERPINF1, IFITM2, UNC5C, MYH2, CBLL1, ISM1, TFCP2, OMA1, GIGYF1, BTNL9, ALLC, MEIG1, PLCXD3, MMP17, TMBIM1, SOX4, KLHDC8B, GPR108, ZDHHC14, FASTKD5, DYNAP, PPP3CA, DOK3,
MEA1, CTXN1, PLEK2, ARMC12, GPR37L1, BTLA, PDE4DIP, TMEM40, TMEM204, CFHR3, LRRC66, PRAM1, BARX1, CATSPERB, MRPL32, MRPL53, BCL7C, UBA1, PIK3C2B, TTC4, CACYBP, MOGAT1, GRK5, PSMD14, ENOSF1,
STYXL1, FBXL12, CYB5R4, TMEM126A, NAT1, MSR1, TMEM79, WDR36, SLCO1B1, ZBED3, RASL11B, PATL1, MYORG, GPRASP2, VPS52, SMC4, DAAM2, UNC5D, SLTM

Decreased expression (118):
EBPL, SMIM7, POU3F4, ZNF750, ARIH1, RAI2, PXYLP1, TLL1, PPEF1, FABP12, GPNMB, MED13, CD53, NALCN, IZUMO1, TFB2M, P2RX7, FPR2, DNAJB7, ARSI, ADH6, PAX3, PCDHGB3, ADRB2, RASSF6,
PDE6C, CES3, ANXA8, IRF8, GFI1B, SMTNL1, OPTC, CSNK1G2, KLHDC1, DAW1, ZNF70, REP15, ISL2, APBB1IP, SAA4, DUSP13B, DYDC1, KCNA7, GOLGA8H, ATPSCKMT, KLF13, GHRHR, TMEM233, PCBD1, PPP1R13L,
PLAGL1, ITM2A, GABRQ, ZNF232, TMEM178B, ZDHHC3, UROS, CA11, PSMD9, SHOC2, FKBP6, PCDHB13, SMIM47, C2orf69, CENPVL3, MRPL23, BABAM2, BAALC, SKAP1, PRICKLE1, SHC2, TMEM131L, CCDC81, SAC3D1, MAPT,
DTX4, LRRC36, TNS2, ASGR2, DGKZ, ADHFE1, CCDC112, PPP1R11, IL17RE, EIF5A, RSRC1, ACP7, SCMH1, ZNF264, CTTNBP2, SH3RF2, ZFAND1, MZT2A, SLC44A4, SF3B4, UNC45A, DCTD, EHD2, TP53INP1, PTPN2,
TGFBR3, CPSF4, TMBIM6, TRPV4, DYNC1I1, ZNF703, KIF1C, MX2, ZNHIT6, NDUFB11, POP4, SMIM19, ZNF761, LURAP1, PPM1F, TSLIG3B, MATN3, GOLGA8A
